Organism: Homo sapiens
Source: Enrichr library LINCS L1000 Chem Pert
Set type: genes differentially expressed after treatment with a drug or compound
Resource: https://clue.io/

Up-regulated or higher (14):
ZNF586, ADRB2, CMKLR1, BSPRY, EPHA3, WDR26, PTK2B, TSPAN3, DICER1, BRCA2, EML3, ALDH3A2, ARL6IP1, ALDOB

Down-regulated or lower (17):
BRAP CAPG CARD8 CIAPIN1 DTNA FZD7 HUS1 KCND3 L1CAM LHCGR LOX NOS3 NPR2 NRP1 PTMA RREB1 TCF20

Gene list: CPC008 HT29 6H-ncgc00242341-01-10.0
